Organism: Homo sapiens
Source: Harmonizome dataset Tahoe Therapeutics Tahoe 100M Perturbation Atlas
Set type: drug perturbation
Association: gene-drug perturbation associations by differential expression of gene following drug perturbation
Measurement: gene expression by RNA-seq

Increased expression (100):
- GAPDH (glyceraldehyde-3-phosphate dehydrogenase)
- NAMPT (nicotinamide phosphoribosyltransferase)
- CYP1B1 (cytochrome P450 family 1 subfamily B member 1)
- SQSTM1 (sequestosome 1)
- GBE1 (1,4-alpha-glucan branching enzyme 1)
- CANX (calnexin)
- B2M (beta-2-microglobulin)
- HLA-B (major histocompatibility complex, class I, B)
- FTL (ferritin light chain)
- P4HA1 (prolyl 4-hydroxylase subunit alpha 1)
- TRIO (trio Rho guanine nucleotide exchange factor)
- PLOD2 (procollagen-lysine,2-oxoglutarate 5-dioxygenase 2)
- TPT1 (tumor protein, translationally-controlled 1)
- RPS6 (ribosomal protein S6)
- HSP90B1 (heat shock protein 90 beta family member 1)
- NUCKS1 (nuclear casein kinase and cyclin dependent kinase substrate 1)
- ARL6IP1 (ARL6 interacting reticulophagy regulator 1)
- DST (dystonin)
- ATP1B1 (ATPase Na+/K+ transporting subunit beta 1)
- ENO1 (enolase 1)
- EXT1 (exostosin glycosyltransferase 1)
- IFI16 (interferon gamma inducible protein 16)
- PTMA (prothymosin alpha)
- PELI1 (pellino E3 ubiquitin protein ligase 1)
- TXNIP (thioredoxin interacting protein)
- RNF213 (ring finger protein 213)
- PLEKHA5 (pleckstrin homology domain containing A5)
- ATP2B4 (ATPase plasma membrane Ca2+ transporting 4)
- TXNRD1 (thioredoxin reductase 1)
- GALNT2 (polypeptide N-acetylgalactosaminyltransferase 2)
- HSP90AB1 (heat shock protein 90 alpha family class B member 1)
- NPM1 (nucleophosmin 1)
- ENAH (ENAH actin regulator)
- RPL37A (ribosomal protein L37a)
- RPS12 (ribosomal protein S12)
- GPC6 (glypican 6)
- PABPC1 (poly(A) binding protein cytoplasmic 1)
- S100A6 (S100 calcium binding protein A6)
- RACK1 (receptor for activated C kinase 1)
- FAM13A (family with sequence similarity 13 member A)
- RPL26 (ribosomal protein L26)
- CFB (complement factor B)
- HSPA5 (heat shock protein family A (Hsp70) member 5)
- SFTPA2 (surfactant protein A2)
- FNDC3B (fibronectin type III domain containing 3B)
- CD109 (CD109 molecule)
- RPL31 (ribosomal protein L31)
- SPTBN1 (spectrin beta, non-erythrocytic 1)
- OGA (O-GlcNAcase)
- AHR (aryl hydrocarbon receptor)
- HSP90AA1 (heat shock protein 90 alpha family class A member 1)
- MXI1 (MAX interactor 1, dimerization protein)
- RPS8 (ribosomal protein S8)
- TPI1 (triosephosphate isomerase 1)
- TNS3 (tensin 3)
- RPLP1 (ribosomal protein lateral stalk subunit P1)
- LRMDA (leucine rich melanocyte differentiation associated)
- OSMR (oncostatin M receptor)
- EIF1 (eukaryotic translation initiation factor 1)
- FN1 (fibronectin 1)
- NAP1L1 (nucleosome assembly protein 1 like 1)
- ZMYND8 (zinc finger MYND-type containing 8)
- KLHL5 (kelch like family member 5)
- AOPEP (aminopeptidase O (putative))
- MKI67 (marker of proliferation Ki-67)
- RPS27 (ribosomal protein S27)
- NIPBL (NIPBL cohesin loading factor)
- RPL34 (ribosomal protein L34)
- RUNX2 (RUNX family transcription factor 2)
- LIFR (LIF receptor subunit alpha)
- SOS1 (SOS Ras/Rac guanine nucleotide exchange factor 1)
- RPS3 (ribosomal protein S3)
- TGFB2 (transforming growth factor beta 2)
- S100A10 (S100 calcium binding protein A10)
- RPS29 (ribosomal protein S29)
- PTGR1 (prostaglandin reductase 1)
- IFI27 (interferon alpha inducible protein 27)
- RPL12 (ribosomal protein L12)
- STAT1 (signal transducer and activator of transcription 1)
- PARP14 (poly(ADP-ribose) polymerase family member 14)
- MYOF (myoferlin)
- KDM3A (lysine demethylase 3A)
- TAS2R14 (taste 2 receptor member 14)
- GNAS (GNAS complex locus)
- TMSB10 (thymosin beta 10)
- BIRC3 (baculoviral IAP repeat containing 3)
- PXMP2 (peroxisomal membrane protein 2)
- ZNF292 (zinc finger protein 292)
- SOD2 (superoxide dismutase 2)
- SMYD3 (SET and MYND domain containing 3)
- ACSL4 (acyl-CoA synthetase long chain family member 4)
- RPS19 (ribosomal protein S19)
- VIM (vimentin)
- RPL23 (ribosomal protein L23)
- HNRNPH1 (heterogeneous nuclear ribonucleoprotein H1)
- EIF2AK2 (eukaryotic translation initiation factor 2 alpha kinase 2)
- FMN1 (formin 1)
- RPL37 (ribosomal protein L37)
- LMNA (lamin A/C)
- ABCA1 (ATP binding cassette subfamily A member 1)

Decreased expression (100):
HMGA2, PHLDA1, NRG1, ITGA1, CXCL8, TBC1D8, P4HB, VEGFA, PTGS2, ITGA2, ATP2B1, NDRG1, MAP4K4, NRP1, EGR1, FTH1, DCBLD2, PELO, TMEM156, HPCAL1, TOP1, FAM3C, SPRED2, NPAS2, VMP1,
SHB, HIPK2, HMGA1, ITGA3, KSR1, GRB10, COPA, FOSL1, PITPNC1, AKAP9, SYT1, AHRR, AGO2, LRP5, PTPN12, MYO10, HIVEP2, WWTR1, CDCP1, ACTN1, ERN1, DOCK5, ETV1, TMEM165, PPFIBP1,
PDLIM5, FHL2, MCTP2, FOSB, TJP1, PSME4, CAMK1D, NUP58, CD44, MEF2D, ZCCHC7, MAP3K9, APBB2, ARIH1, ASPH, POTEF, NHS, RICTOR, GLIS3, CNOT1, ZFYVE28, NTN4, UBASH3B, ARF4, MSN,
PHC2, PTK2, NR3C1, ENO2, RABGEF1, SEMA3A, MCL1, CSGALNACT2, CNIH3, EREG, SPRED1, BRD2, GOLGA4, TSC22D1, TGFB1, PCBP2, GPATCH2L, SEC24D, AGRN, SLC20A1, DUSP6, ATP11A, GATAD2B, MIDEAS, NDEL1

Gene set: Cobimetinib_SW 900
Cobimetinib perturbation in SW 900 cell line (Tahoe Therapeutics)
